# AR (DataSet_03_004)

Organism: Homo sapiens
Source: KnockTF
Method: differential expression after knockdown or knockout of a transcription factor or cofactor; direction is not given

Most changed genes, in the source's order (500):
CRISP2 PDE6C DEFB114 TFPT GJA1 DGKI ANKRD30A SYT14 NRTN SOST HTN3 CELA2B ZNF876P CCDC83 ST8SIA1 AANAT MYH1 TNFRSF1B CA3 RPL23AP53 ANXA10 AOX2P IFI27 GPR18 SCGB2A1
SMTNL1 CMA1 CNGA4 PCP4 TMEM100 PLSCR4 FMR1NB RFPL1S FMO9P KIAA0408 FZD10 OSGIN1 KIF25 SAG KHDC1L RPL39L ANXA3 EPHX3 PADI3 ZNF461 NECAB1 DEPDC7 NNMT RFPL1 LRRC19
RNF217-AS1 ZDHHC12 SPACDR PNLIPRP3 RAB40A PLEKHO1 MYOM2 PYGM HYAL1 OR51E1 MGC16025 LRRC4B TULP1 FLJ12825 BGN ZFPM2 TMEM217 CCDC54 HTR2B MLC1 COL21A1 PDGFRB CORO2B IGFBP6 GAL3ST4
FMO3 SERPINA7 SERPINA6 PCDHB16 TMEM86B PRNT CYP27C1 AKR1C4 SLC10A4 DYNLT5 DNM1P41 FSTL5 VIP TAS2R10 DIO1 CCDC89 CHIT1 SNCB RERGL CMTM2 KCTD21 DGCR5 FAM124B HDX H1-9P
CHRDL2 WDR76 IL34 PRDM13 RBP3 PCSK1 PPP1R14A PNLIPRP2 HAO1 KRT23 CAPZA3 U2AF1L4 COLQ MYOT ANXA1 IZUMO2 MN1 BTNL8 CDC42EP1 KIF17 ARMC2 PRAG1 IFNA7 RGN MTNR1A
LIMD2 C5orf46 CLCN1 FBXO43 RASD2 KIAA0087 TTLL13 FOXI1 GJA8 INMT PPL SP7 MAGEB6 GALNTL5 OLIG3 USH2A KIF24 ADAD2 PGLYRP1 ABAT KLRF1 TMCO1 C3 KCNN4 DPY19L2P2
CD82 DHRS11 SAXO1 HMGB4 HBZ POU6F2 RIPPLY2 FGF3 TTTY10 CA6 FABP1 JSRP1 FSCB MYO1F DOC2A STATH ENPP7 C10orf71 TREM1 NOX3 S100P SCGB1A1 IL17A PLA2G2E SMPX
NCKAP5L PROC ZP2 STX1B RAVER2 OGN LRFN2 MIR1-1HG MOV10 OPN1SW IL17B DPP10 OLFML2A SEMA3B LIPF PLEKHG7 PHLDB1 LOC440704 SERPINA5 OR11A1 SHISA2 TCF15 TAS2R41 LOC285419 GPC5
KRT40 ABHD8 ABCC2 ACADL UGT1A1 CNN1 SPAG17 WDR49 LMO3 SCUBE1 KIR2DS4 KRT71 ACTL7A FOSL1 ANKRD45 PTH2R KRTAP4-3 GABRR2 CTTNBP2 MLEC NOD2 SNAP91 ADAM6 FUNDC1 TAS2R39
GBX2 CATSPERB ACR SLC43A3 DSCR8 PRTN3 TH RAB40AL INGX IGFL1 KIF1C TRAF2 TEDDM1 CD69 AKR1B10 LOC647323 LY86-AS1 ABCG5 CIMAP1D AR TMC2 PRR15 BRSK1 SV2A AKR1B1
FBXO27 GSC2 ALDH3A1 DYDC1 GIMAP4 ESAM ZNF584 TP53I3 C1orf220 TIMP2 C10orf55 TBC1D21 ADH1B CHCT1 AOC3 CELA3B FRMD7 DMBX1 C6orf141 LOC284837 CCDC160 LINC01558 FKBP1B MIR622 ATCAY
HCG26 VAV1 RIPK3 NHERF2 TCAP KANK4 CYP4X1 WFDC13 IGSF9B PTGS2 PDE6B ANKLE1 RLBP1 GZMM TNFSF11 PRG4 CD247 SLC26A9 EGFEM1P INS ZPBP2 LOC100130691 ADGRA1 CFAP119 LIG1
KCNH6 ZNF439 FABP5 ARHGAP4 TRAIP CHODL ARAP3 GADL1 CYSLTR2 ANKS4B GALNTL6 SLC35D3 SPRR2B DCBLD2 SFTA1P PRICKLE3 OTUD7A BTBD16 TSSK1B BTBD18 APOC3 DQX1 MTCP1 CIDEA MAGEA11
DDX4 NGF KLRB1 RDH8 STRADB PAIP2B MIR205 FLT3LG MRAP2 TTC9 TULP2 YWHAH-AS1 IL3 S100B TTYH1 IRGC SMR3B DOCK3 TXNRD2 DPPA5 GPR143 KRT76 SERPINA3 SLC28A2 ZNF165
H2BC1 SOSTDC1 NPPC CFAP206 ELOVL3 SEL1L2 UCN2 CALY LRRN4 MAGEB1 MIOX KLRA1P PCDHB18P SLC46A3 MLNR FCRLA MBD3L1 S100A3 FRRS1 PRSS8 SLC5A7 NPVF KNCN PLCD4 TDH
CCDC144A MAMSTR NKX3-2 LCE1B PALM ZNF423 AGBL1 DNAJB7 PLEK2 CDH3 H4C13 IGDCC4 SCIN TIMD4 SPSB4 APOBEC1 AP4M1 ATP1B2 FITM1 ATP6V1C2 FBXO36 PCDHGB6 SIAH3 KCNF1 TUBA1A
C2orf80 UPP2 TNNI3K PCDHB4 ANKRD2 KRT31 LCN1 OR3A1 MAMLD1 KRT6A RAG2 HPN GIMAP7 TMEM132E ANGPTL6 ARSI ZC3H11D CCDC190 MND1 DEFB125 MIR4296 ASAP3 BBS12 RNASE2CP PYCARD
SCRT1 RNF157 TMEM139 C11orf40 HTR1B FBXL2 HSD3B7 ADGRF2P MIR4313 RASSF9 CAPSL IL21 TMEM158 PRDM14 SOX7 GAS8-AS1 TMEM120A SAXO2 CLIP2 EGOT DHDH COX8C EBLN2 CLEC1B ENAM
TERB2 GPR83 KLHL10 CLDN5 KCNRG CARTPT RNF151 GPR55 GCNT7 TNIP3 COL6A6 SERPINF1 OR1D5 MALL MAST3 SERPINB10 CXCR1 H3C2 TRIML2 EGR3 CST6 IQCF5 TIPE3 SYCE2 PAX4
SYT2 COL24A1 P2RX7 DYSF INPP5J NTF3 NALF2 PTGER4 KCNJ13 CELP NUDT1 CIMIP1 ARRDC2 DDN IGFL2 SUN3 ANKRD18A TACR3 KCNK2 ALDH1A1 AQP9 MICAL2 CPXM1 OR2F1 XG
